LJP006 PC3 24H-AZD-7762-1.11
Homo sapiens, Enrichr library LINCS L1000 Chem Pert

Set type: genes differentially expressed after treatment with a drug or compound
Resource: https://clue.io/

Up-regulated or higher (39):
- H2BC5 (H2B clustered histone 5)
- H2BC12 (H2B clustered histone 12)
- S100P (S100 calcium binding protein P)
- BPHL (biphenyl hydrolase like)
- GAS1 (growth arrest specific 1)
- PDE4D (phosphodiesterase 4D)
- SYNM (synemin)
- TGFBR3 (transforming growth factor beta receptor 3)
- TFF1 (trefoil factor 1)
- BCL6 (BCL6 transcription repressor)
- PRUNE2 (prune homolog 2 with BCH domain)
- AQP3 (aquaporin 3 (Gill blood group))
- FOXJ3 (forkhead box J3)
- CNPY3 (canopy FGF signaling regulator 3)
- WWC3 (WWC family member 3)
- TBL1X (transducin beta like 1 X-linked)
- CEACAM6 (CEA cell adhesion molecule 6)
- MTUS1 (microtubule associated scaffold protein 1)
- H2AC6 (H2A clustered histone 6)
- CFD (complement factor D)
- MCOLN1 (mucolipin TRP cation channel 1)
- PTGS2 (prostaglandin-endoperoxide synthase 2)
- ASS1 (argininosuccinate synthase 1)
- DUSP4 (dual specificity phosphatase 4)
- RHOBTB3 (Rho related BTB domain containing 3)
- APOD (apolipoprotein D)
- HSD17B11 (hydroxysteroid 17-beta dehydrogenase 11)
- EFNA1 (ephrin A1)
- MKNK1 (MAPK interacting serine/threonine kinase 1)
- MAN1C1 (mannosidase alpha class 1C member 1)
- SLC11A2 (solute carrier family 11 member 2)
- VEGFA (vascular endothelial growth factor A)
- ABCA8 (ATP binding cassette subfamily A member 8)
- CP (ceruloplasmin)
- AGTR1 (angiotensin II receptor type 1)
- IGFBP2 (insulin like growth factor binding protein 2)
- MUC4 (mucin 4, cell surface associated)
- DNAJC12 (DnaJ heat shock protein family (Hsp40) member C12)
- INHBB (inhibin subunit beta B)

Down-regulated or lower (35):
- ABCC5 (ATP binding cassette subfamily C member 5)
- ALCAM (activated leukocyte cell adhesion molecule)
- BEX1 (brain expressed X-linked 1)
- CA2 (carbonic anhydrase 2)
- CCP110 (centriolar coiled-coil protein 110)
- CD24 (CD24 molecule)
- CD59 (CD59 molecule (CD59 blood group))
- CENPU (centromere protein U)
- CSTA (cystatin A)
- CXCR4 (C-X-C motif chemokine receptor 4)
- DHRS2 (dehydrogenase/reductase 2)
- EIF5A (eukaryotic translation initiation factor 5A)
- EMP3 (epithelial membrane protein 3 (MAM blood group))
- G0S2 (G0/G1 switch 2)
- HBB (hemoglobin subunit beta)
- HBD (hemoglobin subunit delta)
- HMGCS2 (3-hydroxy-3-methylglutaryl-CoA synthase 2)
- HMOX1 (heme oxygenase 1)
- HSD17B2 (hydroxysteroid 17-beta dehydrogenase 2)
- IGFBP3 (insulin like growth factor binding protein 3)
- IL1B (interleukin 1 beta)
- LGALS1 (galectin 1)
- MAPKAPK3 (MAPK activated protein kinase 3)
- MMP1 (matrix metallopeptidase 1)
- MMP12 (matrix metallopeptidase 12)
- NQO1 (NAD(P)H quinone dehydrogenase 1)
- POSTN (periostin)
- SERPINE1 (serpin family E member 1)
- SPP1 (secreted phosphoprotein 1)
- TF (transferrin)
- TGFA (transforming growth factor alpha)
- THBS1 (thrombospondin 1)
- TYMS (thymidylate synthetase)
- VCAN (versican)
- WNT5A (Wnt family member 5A)
